cSARS Bat SRBD_36Hour_None_GSE37827
Homo sapiens, Harmonizome dataset GEO Signatures of Differentially Expressed Genes for Viral Infections

Study: GSE37827
Link: http://www.ncbi.nlm.nih.gov/geo/query/acc.cgi?acc=GSE37827
Set type: virus perturbation
Association: gene-virus associations by differential expression of gene following viral infection
Measurement: gene expression by microarray

Increased expression (300):
SLCO4C1 LOC100128682 RGS4 CBR1 GIT2 PHF21A FBLN5 ARID5B MB21D2 LINC00662 ECSCR CFLAR GKAP1 POGLUT2 UBR1 SSBP3 FAM241A BBC3 SLC1A3 CEBPB SPTLC3 C8ORF60 C1R DKFZP434C153 TSGA13
GBP3 PDZD2 DYNLL1 LONRF1 SP140 ERRFI1 TRANK1 JUNB PKLR PDCD6 HTATSF1P2 CCL20 TG PTX3 DCBLD1 MDS2 RNF39 SAMHD1 ZNF230 TTLL6 FTCD GPX8 CD1D GMCL1 DDX60L
SNTG2 TNIK MAFF NAA30 LRRN1 GABBR2 BIVM NFKBIA LRFN5 RPRD2 GPR45 LINC00314 FOLH1 SELE CDKN1A SOCS1 TTTY5 CIITA RGMB NCOA7 NAPSB NIBAN3 GRHL2 RNF19A SERTM1
MMP13 TNFAIP3 MSX2P1 KRTAP17-1 HSPA12A NFKB2 SPMIP4 MNX1 CREB5 RBM33 CD300LD-AS1 GARIN5B F2 B3GAT1 KLF6 SATB1 ITGA1 ZNF641 FAM9B VASH1 PRX PDE6A IRS2 ACHE ZC3H12D
SAMD8 LIN7B LONRF3 HBEGF HMGB2 CHST2 GALNT9 PDIA2 RGP1 MARCKS LAP3 GRK5 GATA6 MAPK15 ZEB2 HTR6 ELANE ZNF557 CCDC81 UBE2H INSL6 CLCA1 JMY UBXN7 RBM4B
PAGE1 ADH6 TEDDM1 MEP1B TBX2 TDRD5 CTDSP2 CCNJ TOR2A STX17 LOC643201 SEMA4D C9orf40 SERPINB9 ZC3H12A PLEKHA3 HEY1 DNAJA1 DDX53 ELSPBP1 KCNK5 PMCH PPIC LHFPL5 MLLT3
PPM1K TMC5 CD70 TRPV6 TNFSF15 PARP14 PARD6B ATF3 SFRP1 PPP1R9A ZNFX1 SYNE1 SAA2 DUSP5 LNPEP CD53 AMPH CACNA1S PIK3AP1 LYSMD1 TNS1 MIR155HG RGR OR4N4 KCNIP2
LRRC37B PPP1R17 SERINC4 DACT1 PLD6 STAT2 COL17A1 LTF NPAS4 GALNTL5 HES1 SOCS3 GGT5 KIFBP PDCL2 CDKN2B RND2 LOC643406 TERF1 TCF12 CASP5 RTN4R VWA5A FATE1 CYTH4
BPGM NFIL3 SLC4A9 PPP2R5A EPHA3 AUH EAF1 POU2F3 SP140L TM4SF20 CARINH FOXP1 HLA-G GRM3 RP9 KLHL2 RBFOX1 KIF5A SUPT3H LOC157860 BCL6B KHDRBS3 LOC100509814 SNAI2 SORBS1
DKKL1 PPFIBP2 A4GNT NMI JDP2 PCDH20 GSPT2 MOG PRKAG2-AS1 CTCFL KIF25 LOC643441 SMARCA2 AXIN1 VSTM4 PRMT8 ADM2 HCP5 S100A9 MORC4 VEGFA SIX2 DCDC1 OR1D5 GRAP2
PPM1B FXYD6 PKNOX1 SP8 SCGB3A1 SOX11 TUBB2B C1orf226 SLC38A2 ADAMTSL3 DRC2 TAF11 ZSCAN12 ELOVL2 RGS16 DKK1 SCML2 DOCK4 ECD IER3 OR7D4 FOXP4 CEACAM1 DNAJB6 PCDHGB3
THSD7B ATOH8 CYP7A1 UBE2C FGFR1 NDST3 ATM SOX6 RYBP OR7D2 CKMT1B CHTOP LRIT1 PLEKHA4 GAFA2 PIM1 TRIM14 DUSP1 RIMBP2 KLF5 IGFALS MAP2K5 CD69 CHL1 ZCCHC2

Decreased expression (300):
CCT2, TCL1B, RP2, FLVCR1-DT, TMPRSS11E, FAM238A, LOC400756, ZNF507, SMARCD2, RBM12, GDE1, POU5F2, AQP1, ZC3H11D, LGALS8, LDB2, ARHGEF7, PCYOX1, VPREB1, NMRK2, EIF1AX, ARB2A, KCTD3, GALNT7, MAPK8IP1,
MTHFD2L, SEPHS1, HOXD4, PPP2R5C, RNF183, LOC728613, SLC26A9, CUL5, DHRS9, RPL32P3, NEUROD4, PRAMEF10, OLIG3, LOC100506388, NTRK2, NFAM1, UBXN8, MRPL12, ARMH4, TCEANC2, RXFP1, BCLAF1, GLYCAM1, FBXL21P, PRMT5,
FAM161A, C8orf17, OTUD3, CD109, CD28, EPYC, SFMBT2, PAGR1, SPTSSA, PNCK, MMP21, SYT4, DIPK2A, ATOH7, GSG1, SLC25A13, LOC286191, TMC7, ARPP19, MTMR2, MTHFD1L, RPS26, AHNAK2, DNAH6, LOC730183,
KRT33A, LINC01559, FAM86C1P, LRRC63, LNPK, POLN, IFNW1, DYRK2, REN, RSPH9, LOC100129781, FAM86FP, DOK1, OIT3, RNASEH1, RASSF10, APOLD1, KCTD9, PLAG1, HEATR6, OTOL1, MAEA, TRMT13, PPBPP2, ICA1L,
GGT2P, AGBL5, MIS12, TOLLIP, GFM1, PRKCI, OR7E156P, ZNF143, RPL14, PRKACB, FARSA, PCGF6, RALGDS, FBXO36, PTP4A3, SLC17A8, SYCE2, ZNF366, TEX19, TMC6, PDE7A, CDHR3, FERMT1, SACK1A, CAPSL,
TAS2R41, FAM117B, CPPED1, WWC2-AS2, ABRAXAS1, IGKC, FGF18, EFCAB11, PUM1, BEAN1, ATP6V1G3, AMD1, VPS35, CDKL1, CEP20, CFL2, PRDM16, FOLH1B, RPS6KB2, PRR18, CDC123, UBE2J2, FHOD3, DSCAM-AS1, RORA,
F5, FAM151A, FASTKD2, EFCAB13, NSUN7, RTKN2, LPXN, ANAPC7, LOC100422737, SLC22A3, RAB33A, CLEC2L, SNX29P2, GPR132, AGBL4, PPP2R2D, NME2, PALMD, TEX14, PRPH, RFLNB, LOC100291666, FAM217B, GAL3ST1, DMD,
EXOSC8, CNPY2, HNRNPR, TSPAN11, GYPB, AGTPBP1, MRS2, ADAMTS17, UBE2K, ENTR1, LEPROT, SH2D1A, DISP3, MAGOHB, CDH16, GORASP2, RARS2, SLC9B1, TMEM232, C5orf47, LOC647323, POFUT4, PIGK, LINC00597, CRISP1,
NLRP10, CTBS, MTR, WIPI1, LY86-AS1, LEF1-AS1, ATP6V0A4, UNQ6494, SYDE2, NRBP2, ZDHHC21, ACO1, PNLIPRP1, TNP1, ZC3H4, CDC7, ZNF365, LINC00518, DDX4, SLC2A1, LOC220729, BECN1, CD48, ZNF439, CKAP2L,
PLA2G7, MYB, S100A14, NUP88, HK1, SLC25A5-AS1, PON2, MS4A2, SAGE1, LMO3, NTF4, LOC730102, ANKRD13C, DCAF16, ZNF552, KLHDC4, DKFZP547J222, TPGS2, ZNF517, GSTA4, HOXA11, SEMG1, C11orf58, ACTR3C, KRT13,
TRAPPC8, SLC16A5, PSMG1, LOC100132240, GNG7, LOC728637, HLCS, ACADSB, LYZL4, TMX4, FUT8-AS1, CHMP1A, ADGRB3, STXBP3, IMPACT, RANBP3L, GPRIN3, RUVBL1, DNAJA3, PDXP, NOX5, SLC16A12, DBF4, FLNC, BMP15,
CSDE1, ARMCX4, TBC1D25, ARF1, ARF2P, ABHD1, KIF2B, TRNAU1AP, ST7-AS1, NDUFS1, INPP5A, SLC25A16, ARHGEF26-AS1, FARP2, GAS6, TUBB1, POLR2M, TTTY4C, ITPRIPL1, IFNG, ESAM, PALM2AKAP2, TIMM50, HPCA, FOXN3-AS1
